Organism: Mus musculus
Source: Enrichr library SysMyo Muscle Gene Sets
Set type: genes differentially expressed in disease samples or models against controls
Resource: http://sys-myo.rhcloud.com/

Up-regulated or higher (18):
- Myom2 (myomesin 2)
- Rnf14 (ring finger protein 14)
- C1qb (complement component 1, q subcomponent, beta polypeptide)
- Vim (vimentin)
- Postn (periostin, osteoblast specific factor)
- Ddx50 (DExD box helicase 50)
- Eef1a1 (eukaryotic translation elongation factor 1 alpha 1)
- S100a10 (S100 calcium binding protein A10 (calpactin))
- Cct6a (chaperonin containing TCP1 subunit 6A)
- Myl4 (myosin, light polypeptide 4)
- Tuba8 (tubulin, alpha 8)
- Mpeg1 (macrophage expressed gene 1)
- Mup1 (major urinary protein 1)
- Marcks (myristoylated alanine rich protein kinase C substrate)
- Bgn (biglycan)
- Col1a2 (collagen, type I, alpha 2)
- Elp2 (elongator acetyltransferase complex subunit 2)
- Ankrd1 (ankyrin repeat domain 1)

Gene list: MGS66 Murine hindlimb mdx v ctl PMID 12176734
Study: PMID:12176734
